Organism: Homo sapiens
Source: Enrichr library Sciplex Drug Perturbation Signatures 2025
Set type: genes differentially expressed after treatment with a drug or compound
Resource: https://jaspar.elixir.no/

Up-regulated or higher (498):
ZNF276, SFPQ, PRICKLE2, BCAR1, ERC2, PAXBP1, CNNM4, SRBD1, KIAA0586, MIA3, SCFD2, TBC1D5, UBL4A, RAB5B, AGPAT5, FBXO46, GRAMD1A, PDGFA, KTN1, UBL3, VAV2, PDLIM1, UVRAG, KCMF1, TEX2,
USP11, SOX4, SPECC1, NPC1, RHPN2, TFAP2C, NAALADL2, SNX9, MYH9, C2CD3, HECTD1, HIF1A, SETD1B, COL12A1, HMMR, TRIO, TIGAR, TOR1AIP2, TRAFD1, IRS1, HSCB, HS6ST3, SYNJ2, MGLL, CEMIP2,
TOP1, FOXA1, MYO6, TMEM150C, TNRC6C, SPPL2A, MYL12B, ATP2B1, NAA25, MDGA2, ELK4, PAWR, YY1, ZNF75A, RNF19A, ZNF804B, ALG13, ANLN, LUC7L, STK24, SGSM2, PGCKA1, CDK8, ABHD12, FBXW11,
TXNRD1, NECAB1, HLCS, NRIP1, PNPLA8, ERRFI1, DSTN, DENND4A, SYAP1, ITGAV, SLC6A14, KPNA3, STXBP3, SF3B4, GART, ATG7, ZSWIM6, AGFG1, NR4A3, DCAF7, CTSD, ZNF821, ZFR, CMSS1, KRT8,
ANXA2, FARSA, STARD10, DDB2, PXMP2, STK38L, PHAX, TMTC2, VCL, RHEB, TIMP3, SAV1, MACROD2, ANKRD50, USP32, LUC7L3, MARK3, JPT1, UGDH, LITAF, ACP6, ANKRD12, LDLRAD4, SRGAP1, JUP,
SMC3, BCL2, GNAS, MDM2, PRKAR1B, SCFD1, PTPRK, SLC12A2, H3C12, CHD6, ATP6V1A, RBM15, ATOSA, PLXND1, NRCAM, MYL12A, KYNU, NBEA, RAD51C, XPR1, NHERF1, YWHAZ, SRRM2, PURB, EAPP,
NCOA3, ETFA, SLC7A5, KIF14, ZNF385B, MYOF, MAPKAP1, HIPK3, RMND5B, RTF1, TSC22D2, PCED1B, ACER2, MAP3K9, PSD3, CYP1B1, RDX, DST, NMD3, MAPK8IP3, THOC7, FUT8, NR1D2, H3C4, SDC4,
SMAD3, BIRC6, RABGAP1, GATA3, RBL2, NRBP1, GPR137C, LDLR, CTNNA1, KDM5B, JAK2, ARID4B, NR6A1, IQGAP1, ZMYM2, LMCD1, FBXO33, ENOX2, FOSL1, H2AJ, TRAPPC10, IFI27, LRP1B, CREB1, PTTG1IP,
RRM2B, TTC19, SELENOI, ATF7IP, BZW1, SIPA1L2, PKIB, TRIP11, RAD23B, EPB41L5, DLC1, KRT13, NRP1, KRT18, PRAG1, TTC6, TRIM33, BTAF1, STARD13, OSTM1, RTF2, USP45, BAMBI, STX16, MRPL57,
SORCS1, AFDN, MIDEAS, SOS1, ZBTB10, NUP155, EXOC3, CDKN1B, TPM4, H2AC6, SEPTIN9, PPM1D, PRPSAP1, ZHX2, CENPE, MORC2, SCARB1, RSRC1, PSME4, BCAS4, CAMSAP2, WNK1, ATP8B1, VMP1, DDX5,
TRIQK, PIK3C2B, ST3GAL1, LARP1B, WWTR1, DSCAM, PPL, RNF213, GCH1, RAB40C, SINHCAF, TUFT1, TNFRSF21, ATP6V1D, SCYL3, FERMT2, AOPEP, SMC6, TUBA1C, BAG3, H2BC8, UBE2G2, CTBP2, RAB10, YIPF4,
KRT15, CSNK1E, NUFIP2, ARHGAP24, PIEZO1, H2AZ2, CTNND2, PTPN1, LOC102724023, GPRC5A, SPAG9, UBE2H, SNX6, CORO1C, MLPH, PARD6B, MTG2, OSGIN2, MTCH2, MELK, COL5A1, SGMS1, TFAP2A, SOS2, ZNF644,
OTUD7B, RMND1, TNFRSF10B, NECTIN2, KIAA0319L, RALGPS1, STX12, EPHA4, SDHA, FLOT1, RBPJ, SERPINE1, SNTB2, RIPK2, PAPSS2, SNX2, TASP1, VASP, TEX14, MYLIP, ATP1A4, PPM1H, RBM25, KLF9, USP7,
GPHN, BRD9, EEA1, MAPK6, TRUB2, RASSF8, NPLOC4, WDR45, IGFBP2, MYO9A, MB21D2, TAF5L, RHOBTB3, MSH3, SPATS2L, ASPM, TBX2, ZMYM5, TNPO1, FBXO42, RPS6KA5, KRTAP11-1, ARF4, YWHAG, YTHDF3,
DIP2C, PSMD12, SPTSSB, LRCH3, MREG, PRRC2A, MALRD1, DOCK8, TSEN54, IREB2, PDCD6IP, TRIM37, KPNA4, INPP4B, SIAH2, PIAS1, LAMC1, FBXW7, PREX1, ZNF274, ARID5B, KLHL8, IFI6, BASP1, BCL2L1,
NRG3, MTFR1, RALGPS2, DCDC2, CUL3, WWP1, SRGAP2B, TBC1D8, LURAP1L, BCKDHB, APTX, FAM107B, NR2F2, BCAS2, MIPEP, NHS, RUSC2, CLIC4, PDZRN3, TKT, FRK, GNB1, CLIP1, PIGL, WDR35,
ATP1B1, FOSL2, MCCC1, NAV1, CSNK1D, CALCR, TTC1, ADARB1, ZHX3, MAP3K1, KBTBD2, DIAPH2, CCNYL1, SLC19A2, TPM1, ARIH1, TTC3, ERBB4, ITGB5, HNRNPA2B1, TPD52, PPP1R10, ATL2, ATE1, SGO1,
APPL2, SLC20A2, ENSA, MYO1D, ZFP36L1, MTSS1, BATF, SULF2, NEDD9, POLR2A, ABCC5, ASCC1, SPRED2, PSMD1, PIGU, DIDO1, EIF2AK3, H2BC5, PGR, DDX54, MCCC2, CSTF3, FGF13, GMDS, IRS2,
ARHGAP32, QRICH1, TGFB2, EPB41L1, NUP88, SPOPL, TJP1, RAB20, MAN1A2, SLC16A6, TAF7, CCNI, B4GALT1, FAM13B, PPM1E, LGALS12, TXNIP, KATNIP, CNNM2, ARL15, MAPK1IP1L, SLC25A25, ATF7IP2, TMOD3, PLXDC2,
FNBP1, AMMECR1, BCAS3, PRKCA, TSPAN12, PCNX1, KCNK1, SMYD3, SREK1, SERF2, LIMK2, KPNA2, MAPKAPK2, ATRX, ADAMTS19, ITPRID2, SLIT2, NFATC2, TTF1, COL4A5, H3-3B, NAA38, ADIPOR2

Down-regulated or lower (498):
ABCA12, ABCB9, ABHD2, ABHD3, ABR, ACBD6, ACTG1, ADCY1, ADGRV1, ADI1, AGAP1, AGO2, AGO3, AGR2, AHNAK, AKAP9, ALG3, AMBRA1, AMZ1, ANK3, ANKRD11, ANKRD17, ANP32B, AP1S1, AP2M1,
APP, APPBP2, ARFGEF1, ARID1B, ARID4A, ASAP2, ATAD2, ATP2B4, ATP5F1B, ATP5MC1, ATP5MC2, ATP9A, ATXN7L1, AUTS2, AVL9, BAZ2A, BCAS1, BICD1, BLVRB, BMP7, BMPR2, BPTF, BRCA1, BRI3BP, BRIP1,
BTN3A3, BTRC, CACNG4, CADM1, CALM2, CALR, CANX, CAPNS1, CARMIL1, CCDC125, CCDC171, CCND1, CD151, CD24, CD81, CD9, CDC37, CDK5RAP2, CDT1, CELSR2, CFAP44, CHCHD3, CHD4, CHD7, CKAP5,
CLDN7, CLSTN2, CLTC, CMIP, CNKSR3, COX8A, CPA6, CRABP2, CREBBP, CSDE1, CST3, CSTPP1, CUX1, CYRIB, DDX56, DDX6, DENR, DEPDC5, DEPTOR, DLG1, DLGAP3, DNAJC22, DNAJC3, DOCK1, DOK7,
DSPP, ECE1, ECPAS, EEF2, EIF2AK2, EIF3E, EIF5AL1, ELAPOR1, ELOVL6, EMP2, ENO1, ENOSF1, EPS15, ERBB3, ERBIN, ERC1, ERGIC1, ESCO1, ESR1, EVL, FANCA, FANCC, FAU, FBXL17, FBXL18,
FCHSD2, FHIP1A, FHIT, FKBP4, FLNA, FLNB, FMN1, FNDC3A, FOXP1, GABPB1, GABPB2, GALNT10, GAN, GAPDH, GCC2, GFRA1, GNA12, GNA14, GNAQ, GNGT1, GNPDA1, GOLGA4, GOLGB1, GPATCH8, GPBP1,
GRB2, GRHL2, GRN, GSE1, GSK3B, GTF2IRD1, HDGF, HDGFL3, HEATR1, HECTD4, HIPK2, HIVEP3, HLA-E, HMGB1, HNRNPD, HRNR, HS3ST3A1, HSP90AA1, HSP90B1, HSPA5, HSPB1, HUWE1, ICA1, IGF1R, IGFBP5,
INO80, INSR, IQANK1, ITGB4, JARID2, KAT6B, KDELR2, KDM2A, KIF13A, KMT2C, KMT2E, KPNB1, KRT19, LAD1, LARGE1, LARP1, LARP4B, LDHA, LDLRAD3, LIN7A, LMF1, LMNB2, LNPEP, LOC112694756, LRBA,
LRIF1, LRMDA, LRP10, LTBP3, LYPD6, MACC1, MACF1, MACROD1, MAGED2, MAML3, MAP3K3, MAP4, MAP4K3, MAPT, MARCHF6, MAST4, MAVS, MBD5, MBTPS1, MCU, MECOM, MED13, MED13L, MICU1, MKI67,
MLEC, MLLT10, MMS22L, MROH1, MRPL13, MRPL41, MSH2, MSI2, MTDH, MTR, MUC1, MUC16, MYL6, MYO15B, MYO5C, MZT2A, MZT2B, N4BP2L2, NAA15, NACA, NAP1L1, NCAPG2, NCKAP5, NCOA2, NCOR1,
NEBL, NIPAL2, NIPBL, NME1, NMRAL1, NOS1AP, NPAS3, NPDC1, NPM1, NSD1, NSD2, NSMCE2, NUCB1, NUCKS1, NUP160, NUP214, OAZ1, OLA1, OS9, PABPC1, PACS1, PAN3, PARD3, PATJ, PBX1,
PBX3, PCLO, PCSK6, PDXK, PFN1, PGRMC1, PHACTR4, PHC3, PHIP, PIGN, PIK3C2A, PIP4K2A, PIP5K1A, PITPNC1, PKM, PKP4, PLCB1, PLCB4, PLEC, PLEKHA6, PLXNA4, PMEPA1, POLE, POTEF, PPA2,
PPDPF, PPIB, PPP1CA, PPP2R5E, PPP4R3A, PRKCE, PRKCSH, PRKD2, PRKDC, PRLR, PSMB7, PTGES3, PTK2, PTMA, PTPRA, PTPRE, PTPRF, QKI, QSER1, R3HDM2, RAB14, RAB31, RAB6A, RABEP1, RACK1,
RAD51B, RANBP17, RANBP9, RASGEF1B, RBFOX2, RBL1, RBM3, RBM47, RBM6, RCOR1, REPS1, RERE, RERG, RGS3, RILPL1, RNASE1, RNF24, RORA, RPL10A, RPL11, RPL12, RPL13A, RPL15, RPL18, RPL23A,
RPL27A, RPL28, RPL29, RPL3, RPL30, RPL32, RPL35A, RPL36, RPL36A, RPL37, RPL37A, RPL6, RPL7A, RPL8, RPLP0, RPLP1, RPLP2, RPRD2, RPS11, RPS12, RPS14, RPS17, RPS18, RPS19, RPS2,
RPS21, RPS24, RPS25, RPS27, RPS27A, RPS3, RPS5, RPS9, RPSA, RREB1, S100A14, SAMD1, SAMD12, SASH1, SCAPER, SCARB2, SCD5, SCUBE2, SDCCAG8, SDK1, SEC11A, SEMA3C, SENP6, SERINC5, SERP1,
SET, SH3BP5, SH3D19, SHANK2, SIDT1, SIPA1L1, SLC1A5, SLC24A3, SLC25A29, SLC35D4, SLC38A1, SLC7A1, SLC7A2, SLCO3A1, SLF2, SMARCC1, SMG1, SMIM14, SNX29, SOD2, SP3, SPATA17, SPDEF, SPG11, SPIDR,
SPNS1, SPTLC2, SRPK2, SRSF10, SSR2, ST6GALNAC2, STAU1, STK38, STMN1, SUCLG2, SVIL, SYCP2, SYNE2, SYNGR2, TANC2, TANK, TAPBP, TBL1XR1, TCF7L2, TEAD1, TET3, TFF1, TGOLN2, THRB, THSD4,
TIAM1, TM7SF3, TMEM132A, TMEM164, TMPRSS4, TMSB10, TNPO2, TOM1L1, TOM1L2, TP53, TPI1, TPM3, TPT1, TRAPPC9, TRIM25, TRIM27, TRPM7, TRPS1, TSC22D1, TSPAN15, TTC7A, TUBA1B, TUFM, TUG1, TXN2,
UBC, UBE2E1, UBE2I, UBE4B, UBR2, UBR3, UPF2, USP34, USP37, VAV3, VWA8, WASF2, WWOX, WWP2, XBP1, XPO1, XRCC5, ZBTB4, ZFHX3, ZFP36L2, ZMYND8, ZNF33A, ZNF638

Gene list: MCF7 PJ34 10UM 24H
